BRD-K77877933_-666_MCF7_24.0_h_10.0_um
Homo sapiens, Harmonizome dataset LINCS L1000 CMAP Signatures of Differentially Expressed Genes for Small Molecules

Set type: small molecule perturbation
Association: gene-small molecule associations by differential expression of gene following small molecule perturbation
Measurement: gene expression by L1000 assay

Increased expression (135):
- 1060P11.3
- ADM (adrenomedullin)
- ANKRD11 (ankyrin repeat domain 11)
- ARF4 (ARF GTPase 4)
- ARHGEF2 (Rho/Rac guanine nucleotide exchange factor 2)
- ARMCX3 (armadillo repeat containing X-linked 3)
- ASNS (asparagine synthetase (glutamine-hydrolyzing))
- ATF3 (activating transcription factor 3)
- ATF4 (activating transcription factor 4)
- BAG3 (BAG cochaperone 3)
- BHLHE40 (basic helix-loop-helix family member e40)
- BTG1 (BTG anti-proliferation factor 1)
- BTG3 (BTG anti-proliferation factor 3)
- CCNL1 (cyclin L1)
- CD163 (CD163 molecule)
- CD55 (CD55 molecule (Cromer blood group))
- CDKN1A (cyclin dependent kinase inhibitor 1A)
- CEBPD (CCAAT enhancer binding protein delta)
- CEBPG (CCAAT enhancer binding protein gamma)
- CHAC1 (ChaC glutathione specific gamma-glutamylcyclotransferase 1)
- COL1A1 (collagen type I alpha 1 chain)
- COL5A1 (collagen type V alpha 1 chain)
- COL6A3 (collagen type VI alpha 3 chain)
- CREB3L2 (cAMP responsive element binding protein 3 like 2)
- CSRP2 (cysteine and glycine rich protein 2)
- CTH (cystathionine gamma-lyase)
- CXCL8 (C-X-C motif chemokine ligand 8)
- DDIT3 (DNA damage inducible transcript 3)
- DDIT4 (DNA damage inducible transcript 4)
- DNAJB2 (DnaJ heat shock protein family (Hsp40) member B2)
- DNAJB4 (DnaJ heat shock protein family (Hsp40) member B4)
- DNAJB9 (DnaJ heat shock protein family (Hsp40) member B9)
- DUSP1 (dual specificity phosphatase 1)
- DUSP5 (dual specificity phosphatase 5)
- DUSP6 (dual specificity phosphatase 6)
- EGR1 (early growth response 1)
- EIF1 (eukaryotic translation initiation factor 1)
- ELANE (elastase, neutrophil expressed)
- ELL2 (elongation factor for RNA polymerase II 2)
- FCGR2B (Fc gamma receptor IIb)
- FKBP11 (FKBP prolyl isomerase 11)
- FKBP14 (FKBP prolyl isomerase 14)
- FN1 (fibronectin 1)
- FOS (Fos proto-oncogene, AP-1 transcription factor subunit)
- FOSB (FosB proto-oncogene, AP-1 transcription factor subunit)
- FOSL1 (FOS like 1, AP-1 transcription factor subunit)
- FOSL2 (FOS like 2, AP-1 transcription factor subunit)
- GABPB1 (GA binding protein transcription factor subunit beta 1)
- GADD45A (growth arrest and DNA damage inducible alpha)
- GADD45B (growth arrest and DNA damage inducible beta)
- GCLM (glutamate-cysteine ligase modifier subunit)
- GFPT1 (glutamine--fructose-6-phosphate transaminase 1)
- GRB10 (growth factor receptor bound protein 10)
- H2BC21 (H2B clustered histone 21)
- HBEGF (heparin binding EGF like growth factor)
- HERPUD1 (homocysteine inducible ER protein with ubiquitin like domain 1)
- HMOX1 (heme oxygenase 1)
- HSPA13 (heat shock protein family A (Hsp70) member 13)
- HSPA1A (heat shock protein family A (Hsp70) member 1A)
- HSPA5 (heat shock protein family A (Hsp70) member 5)
- HSPA6 (heat shock protein family A (Hsp70) member 6)
- HSPD1 (heat shock protein family D (Hsp60) member 1)
- HSPH1 (heat shock protein family H (Hsp110) member 1)
- IER5 (immediate early response 5)
- IFRD1 (interferon related developmental regulator 1)
- IGHM (immunoglobulin heavy constant mu)
- IGKV4-1 (immunoglobulin kappa variable 4-1)
- IGLJ3 (immunoglobulin lambda joining 3)
- IGLV3-19 (immunoglobulin lambda variable 3-19)
- ITGAM (integrin subunit alpha M)
- JMJD6 (jumonji domain containing 6, arginine demethylase and lysine hydroxylase)
- JUN (Jun proto-oncogene, AP-1 transcription factor subunit)
- JUNB (JunB proto-oncogene, AP-1 transcription factor subunit)
- KDM3A (lysine demethylase 3A)
- KDM6A (lysine demethylase 6A)
- KLF10 (KLF transcription factor 10)
- KLF4 (KLF transcription factor 4)
- LAPTM5 (lysosomal protein transmembrane 5)
- MAFB (MAF bZIP transcription factor B)
- MAFF (MAF bZIP transcription factor F)
- MAP1LC3B (microtubule associated protein 1 light chain 3 beta)
- MBNL2 (muscleblind like splicing regulator 2)
- MICAL2 (microtubule associated monooxygenase, calponin and LIM domain containing 2)
- MIR22HG (MIR22 host gene)
- MYC (MYC proto-oncogene, bHLH transcription factor)
- NFIL3 (nuclear factor, interleukin 3 regulated)
- NFKBIA (NFKB inhibitor alpha)
- NIBAN1 (niban apoptosis regulator 1)
- NR4A1 (nuclear receptor subfamily 4 group A member 1)
- NR4A2 (nuclear receptor subfamily 4 group A member 2)
- NR4A3 (nuclear receptor subfamily 4 group A member 3)
- NUCB2 (nucleobindin 2)
- ODC1 (ornithine decarboxylase 1)
- ODR4 (odr-4 GPCR localization factor homolog)
- P4HA2 (prolyl 4-hydroxylase subunit alpha 2)
- PHLDA1 (pleckstrin homology like domain family A member 1)
- PHLDA2 (pleckstrin homology like domain family A member 2)
- PLAUR (plasminogen activator, urokinase receptor)
- PPP1R15A (protein phosphatase 1 regulatory subunit 15A)
- PTP4A1 (protein tyrosine phosphatase 4A1)
- RABGGTB (Rab geranylgeranyltransferase subunit beta)
- RGCC (regulator of cell cycle)
- RGS1 (regulator of G protein signaling 1)
- RGS2 (regulator of G protein signaling 2)
- RHOB (ras homolog family member B)
- RLF (RLF zinc finger)
- RND3 (Rho family GTPase 3)
- SAT1 (spermidine/spermine N1-acetyltransferase 1)
- SEC31A (SEC31 homolog A, COPII component)
- SERP1 (stress associated endoplasmic reticulum protein 1)
- SERPINH1 (serpin family H member 1)
- SIK1 (salt inducible kinase 1)
- SLC2A1 (solute carrier family 2 member 1)
- SLC2A3 (solute carrier family 2 member 3)
- SLC7A11 (solute carrier family 7 member 11)
- SLPI (secretory leukocyte peptidase inhibitor)
- SMAD7 (SMAD family member 7)
- SNAI2 (snail family transcriptional repressor 2)
- SRGN (serglycin)
- STC2 (stanniocalcin 2)
- TDO2 (tryptophan 2,3-dioxygenase)
- TGFBI (transforming growth factor beta induced)
- THBD (thrombomodulin)
- TIPARP (TCDD inducible poly(ADP-ribose) polymerase)
- TMEM39A (transmembrane protein 39A)
- TNFRSF12A (TNF receptor superfamily member 12A)
- TRIB1 (tribbles pseudokinase 1)
- UAP1 (UDP-N-acetylglucosamine pyrophosphorylase 1)
- UFM1 (ubiquitin fold modifier 1)
- UPP1 (uridine phosphorylase 1)
- VEGFA (vascular endothelial growth factor A)
- WARS1 (tryptophanyl-tRNA synthetase 1)
- XIST (X inactive specific transcript)
- YRDC (yrdC N6-threonylcarbamoyltransferase domain containing)
- ZFP36 (ZFP36 zinc finger CCCH-type)

Decreased expression (91):
- NREP (neuronal regeneration related protein)
- PAFAH1B3 (platelet activating factor acetylhydrolase 1b catalytic subunit 3)
- CDK1 (cyclin dependent kinase 1)
- ATP6V0E2 (ATPase H+ transporting V0 subunit e2)
- CTSC (cathepsin C)
- ACACB (acetyl-CoA carboxylase beta)
- MYBL2 (MYB proto-oncogene like 2)
- CCNA2 (cyclin A2)
- UCP2 (uncoupling protein 2)
- COX8A (cytochrome c oxidase subunit 8A)
- NHERF1 (NHERF family PDZ scaffold protein 1)
- RFX5 (regulatory factor X5)
- EBP (EBP cholestenol delta-isomerase)
- CBX5 (chromobox 5)
- TOX3 (TOX high mobility group box family member 3)
- CPNE3 (copine 3)
- PCLAF (PCNA clamp associated factor)
- NIPSNAP1 (nipsnap homolog 1)
- BIRC5 (baculoviral IAP repeat containing 5)
- DHFR (dihydrofolate reductase)
- APOD (apolipoprotein D)
- SCD (stearoyl-CoA desaturase)
- NFIB (nuclear factor I B)
- ALDH3B2 (aldehyde dehydrogenase 3 family member B2)
- FKBP1B (FKBP prolyl isomerase 1B)
- FASN (fatty acid synthase)
- SUCLG2 (succinate-CoA ligase GDP-forming subunit beta)
- CBX1 (chromobox 1)
- ASCL1 (achaete-scute family bHLH transcription factor 1)
- IMPA2 (inositol monophosphatase 2)
- PPP1CA (protein phosphatase 1 catalytic subunit alpha)
- AK4 (adenylate kinase 4)
- DDX3Y (DEAD-box helicase 3 Y-linked)
- NAAA (N-acylethanolamine acid amidase)
- CALM3 (calmodulin 3)
- NME4 (NME/NM23 nucleoside diphosphate kinase 4)
- BAD (BCL2 associated agonist of cell death)
- MCUB (mitochondrial calcium uniporter dominant negative subunit beta)
- ASRGL1 (asparaginase and isoaspartyl peptidase 1)
- RHOBTB3 (Rho related BTB domain containing 3)
- RAD54B (RAD54 homolog B)
- UCHL1 (ubiquitin C-terminal hydrolase L1)
- LSS (lanosterol synthase)
- LAGE3 (L antigen family member 3)
- APLP2 (amyloid beta precursor like protein 2)
- NUP210 (nucleoporin 210)
- GINS1 (GINS complex subunit 1)
- B3GNT1
- CDK4 (cyclin dependent kinase 4)
- NR2F2 (nuclear receptor subfamily 2 group F member 2)
- CYFIP2 (cytoplasmic FMR1 interacting protein 2)
- GAS1 (growth arrest specific 1)
- TM7SF2 (transmembrane 7 superfamily member 2)
- NMU (neuromedin U)
- TMEM106C (transmembrane protein 106C)
- CDC25B (cell division cycle 25B)
- CSK (C-terminal Src kinase)
- CCNG1 (cyclin G1)
- SNRNP25 (small nuclear ribonucleoprotein U11/U12 subunit 25)
- ASF1B (anti-silencing function 1B histone chaperone)
- LGALS3BP (galectin 3 binding protein)
- LY6E (lymphocyte antigen 6 family member E)
- LYPLA1 (lysophospholipase 1)
- SELENOP (selenoprotein P)
- LIG1 (DNA ligase 1)
- ETFB (electron transfer flavoprotein subunit beta)
- GPD1L (glycerol-3-phosphate dehydrogenase 1 like)
- CHRDL1 (chordin like 1)
- S100A13 (S100 calcium binding protein A13)
- MCM3 (minichromosome maintenance complex component 3)
- MUC1 (mucin 1, cell surface associated)
- ADD3 (adducin 3)
- PNMA8A (PNMA family member 8A)
- GPX3 (glutathione peroxidase 3)
- RPS6KA1 (ribosomal protein S6 kinase A1)
- ICMT (isoprenylcysteine carboxyl methyltransferase)
- HADH (hydroxyacyl-CoA dehydrogenase)
- ELOVL6 (ELOVL fatty acid elongase 6)
- BDH1 (3-hydroxybutyrate dehydrogenase 1)
- POLE2 (DNA polymerase epsilon 2, accessory subunit)
- GALNT6 (polypeptide N-acetylgalactosaminyltransferase 6)
- PROM1 (prominin 1)
- PRKAR2B (protein kinase cAMP-dependent type II regulatory subunit beta)
- TUBB (tubulin beta class I)
- STMN1 (stathmin 1)
- DBI (diazepam binding inhibitor, acyl-CoA binding protein)
- BUB1 (BUB1 mitotic checkpoint serine/threonine kinase)
- TOP2A (DNA topoisomerase II alpha)
- RPA1 (replication protein A1)
- AKT1 (AKT serine/threonine kinase 1)
- TYMS (thymidylate synthetase)
